Organism: Rattus norvegicus
Source: Enrichr library DrugMatrix
Set type: genes differentially expressed in rat or human cells and tissues after a compound
Resource: https://ntp.niehs.nih.gov/drugmatrix/

Up-regulated or higher (308):
Trappc1, Sec23b, Dhtkd1, Ptprj, Atp5mc2, Dnajc3, Tmbim6, Canx, Glyatl2, Cldn3, Cyb5a, Nedd4, Gsta2, Lamp1, Pop4, Pcyt2, Epcam, Cebpa, Tram1, Mims1, Pah, Reep6, Fads1, Shmt2, Ctsd,
Slc27a2, Cnpy3, Sqle, Ccs, Acaa1b, Sc5d, Hmgcr, Taldo1, Psmd2, Mrpl28, Atp5mc3, Csad, Gars1, Cyp7a1, Emc3, Mtarc1, Phb2, Gclm, Dnajc12, Akr1a1, Sfr1, Bsg, Rpl10a, Akr1c14, Tfg,
Sod1, Upb1, Dstn, Erlin1, Pbld1, Arl1, Hprt1, Azgp1, Pklr, Tmt1a, Btf3, Hspb8, Srp72, Pdia4, Xylb, Cbr4, Lcat, Serpind1, Ceacam1, Pnp, Erp29, Adora3, Slc22a18, Aifm1, Tprg1l,
Cmpk1, Mrpl50, Enpp2, Slc2a2, Klkb1, Hrg, Stradb, Sars1, UGT1A6, Uox, Cpb2, Snw1, C4bpa, Ddx6, Txnip, Glrx2, Tst, Comt, Cdv3l1, Mgat2, Copg1, Tmem205, Rufy3, Tmed2, Pgrmc1,
Cyp2c6, Acsm2, RGD1564906, Abhd14b, Mpc1, Lrp11, Calm3, Stap2, Dgat2, Bri3, Atp5pb, Bet1, Kcna4, Ces1e, Fh, Selenop, Dpys, Hspe1, Timm13, Mbl1, Cnn3, Hadh, Pcmtd2, Iars1, Ephx2,
Araf, Psma1, Ubash3b, Abcc6, Timm23, Pmvk, Sccpdh, Katnbl1, Fahd1, Atp5f1d, Ak3, Msmo1, Cyp1a2, Tarbp2, Hpn, Fads2, Mdh2, Nptxr, Usp5, Orm1, Dnpep, Nr1i2, Fmo5, Amacr, Ilk,
Slc37a4, Serpina10, Akr7a3, Ppm1f, Copb2, Rps19, Egfr, Tp53, Ppp1cc, Jade1, Ces1c, SULT1C1, Cp, Cyp1a1, Gstm1, Gsta3, Nme1, Slc25a10, Slc25a3, Trap1, Nlgn2, Nme2, Dars1, Cyp51, Rpl23, Slc22a1,
Mvd, Mrps5, Rab3ip, Bkgd, Cbs, Pcsk7, Fasn, Selenbp1, Hoga1, Ugdh, Pabir1, Baat, Ncln, Ubqln1, Copz1, Ppp2r1b, Atp5mc1, P4hb, Ugt2b15, Serpina3m, Adra1b, Slc35e4, Mst1, Sert1, Cox5a,
Hnrnpm, Mrps12, Cpn1, Sdf4, Eef2, Cdo1, Ptgr1, Cycs, Srsf11, Pold4, Ldhal1, Gstt3, Smim14, Rack1, Acy1, Mif, Akr1d1, Cyp2e1, Psmb7, Scp2, Rnd2, Herpud1, Serpina3c, Sec63, Itgb2,
Auh, Slc25a33, Psat1, Slc6a13, Plg, Stmp1, Prap1, Mag, Tcea3, Hsd17b2, Nop53, Creg1, Gamt, Rps6, Gdf11, Fmo1, Ibsp, Hmgcs1, Nupr1, Akt2, Rpsa, Cyp2c11, Rdh16, Stk38, C5l1,
Sft2d1, Stard10, Stbd1, Dusp2, RGD1565157, Nsdhl, Psme1, Abcb6, Afg3l2, Prdx1, Snrnp25, Hadhb, Smad5, Gda, Haao, Ugp2, Ctsc, Rnh1, Acss2, Thada, Nqo1, Rnf5, Ephx1, Chst10, Rpl10,
Polg2, C13h1orf115, Kmt2b, Pgk1, LOC120101643, Uqcrc2, Serpina11, Dhrs1, Csde1, Clu, Slc10a1, Ttn, Col18a1, Stat2, Gjb1, Slc38a3, Arf5, Decr1, Ankrd46, Daam1, Slpi, Lrp3, Arap1, Apoa1, Abat,
Sdhd, Rpl39, Mvk, Sult1e1, Pdk2, Slc7a9, Hacl1

Down-regulated or lower (292):
Aadat Abcb11 Abcc2 Abhd2 Acaa2 Acadl Acox1 Acox2 Acsl4 Acta2 Adh1c Adi1 Adora1 Ahcy Akap4 Alas2 Alb Aldh6a1 Amfr Ang Anpep Apcs Apoa5 Apoc1 Apoe
Tat Atp5f1a Atp5f1c Atp5mf Atp6ap2 Atp6v0b Avpr1a Babam2 Bach1 Bmal1 Btg2 C18h18orf32 C1h11orf58 C1qa C1qb C1qc C3 Ca3 Ca5a Cavin3 Ccdc47 Ccl6 Cd14 Cd302 Cd74
Cd8b Cdc50a Cdh1 Cept1 Chka Churc1 Cideb Cisd1 Clns1a Clpx Cmbl Cmtr1 Cops9 Cox7b Cpeb4 Crem Crot Csrp1 Cstb Ctss Cxcl12 Cxcl9 Cyp2a2 Cyp2c22 Cyp2f4
Cyp3a18 Cyp3a23-3a1 Dab2ip Ddhd1 Dek Depp1 Dexi Dhrs3 Dnajc24 Dnase1l3 Eci3 Eef1b2 Ehhadh Eif4a1 Esd Etfb Ethe1 Ets2 F10 Fabp1 Fabp7 Fbxo7 Fbxo9 Fcna Fem1b
Fetub Fgb Flna Ftcd Fth1 G0s2 G6pc1 Gabarap Gbe1 Gc Gck Gckr Gk Glod5 Glul Gnmt Grhpr Guk1 Hao2 Helz2 Hmga2 Hmgn1 Hsd17b10 Hsd17b6 Hsd3b7
Hspa8 Icam1 Idi1 Ier2 Insig2 Insyn1 Isca2 Itih4 Itpa Jun Kank1 Kat2b Kynu Lamp2 Larp7 Ldha Lipc LOC302085 LOC682398 Lrp1 Lsr Luc7l2 Lypla1 Macroh2a1 Maob
Map2k5 Marchf6 Mfsd2a Mgst1 Micos10 Mrfap1 Mrps33 Ndufa3 Ndufa5 Ndufb11 Ndufb5 Ndufb8 Ndufv2 Nedd8 Nek7 Nfe2l2 Nipsnap1 Notch2 Nrep Nudt4 Orc4 Osbpl9 Osgin1 Otc Papss2
Pccb Pck1 Pdia3 Pdia5 Pdk4 Pdlim1 Pemt Pgam1 Pgap6 Phlda3 Pigr Pkdcc Pnrc1 Pon1 Popdc2 Ppa1 Ppp1r3c Prelid1 Prkci Prodh1 Prodh2 Prph Psma5 Psma6 Psmb3
Psmb4 Psmc2 Psmg1 Pts Pttg1ip Pxmp2 Rab11a Rad23b Ran Rarres2 Rbm8a Rbp1 Rcbtb2 Rcl1 Rdh7 Reln RGD1309362 RGD1561181 Rida Rnase4 Rnf19a Rpl29 Rpl32 Rpl6 Rps11
Rps15 Rps17 Rps20 Rps3a Rps8 RT1-Da S100a9 Sar1b Secisbp2l Sephs2 Serf2 Serpina3n Serping1 Slc16a1 Slc25a25 Slc25a30 Slc34a2 Slc38a2 Slco2b1 Smpd1 Son Sparc Spon2 Spp2 Sptbn1
Srd5a1 Srrm2 Srsf5 St3gal6 Stac3 Stt3b Sub1 Sult1a1 Sult2a1 Swi5 Tbce Tcp1 Tent2 Tgoln2 Tle5 Tmed7 Tmed9 Tmem14c Tmem176a Tmem256 Tmem50a Tob2 Tsc22d1 Tsku Tubb4b
Txn1 Txndc12 Tyrobp Ubl3 Uqcc2 Uqcrh Urah Urod Use1 Uso1 Usp18 Usp38 Vmp1 Vtn Wbp1l Wfdc2 Zfp36l1

Gene list: Thiabendazole-92 mg/kg in Corn Oil-Rat-Liver-1d
